flavoxate
Homo sapiens, DSigDB

Evidence: expression signature from Connectivity Map microarrays

Down in MCF7 cells (2):
EGR3 RASGRP1

Down in PC3 cells (4):
PDIA3 YLPM1 FAM131A PSME4
